TRIFLUPERIDOL-2HCL
Homo sapiens, Harmonizome dataset LINCS L1000 CMAP Chemical Perturbation Consensus Signatures

Set type: small molecule perturbation
Association: gene-small molecule associations by differential expression of gene following small molecule perturbation
Measurement: gene expression by L1000 assay

Increased expression (317):
GSTZ1, TARBP1, CYCS, RPS4Y1, CD320, TLR4, ST6GALNAC2, CASP10, CEP85, EOLA2-DT, RFPL3, RFPL2, PRPF4, CCNB2, APOLD1, MS4A5, NFATC4, AVL9, H3-3B, KIF20A, DCAF7, PRPSAP1, NDST4, NUDT9, SSUH2,
DIXDC1, EFR3B, MAP7, CERS4, FEV, ACADL, PRKACG, ADAM30, PFKFB2, POLR1HASP, SLC27A6, STOM, TCP10L, RPL35, EMCN, FKBP15, TGM4, PARK7, ZNF589, CR1, ADRB2, FN3KRP, KLK11, PTPRB, KCNJ8,
GNPAT, MRPS2, RNASE1, ALDH3A2, FLCN, ACSL1, LSS, CTSV, SMAD9, GLO1, YBX2, HSD17B11, ACOX1, H1-6, KIAA0753, UNC93A, BBS9, ATP8A1, DNASE1, DCUN1D4, MADCAM1, CEP162, TMCC1, UAP1L1, RNF141,
ATP6V1G1, CLDN17, GJA4, IFI44L, ATP1B3, ZNF75D, APOBEC1, GYG2, QDPR, ZBTB16, SLCO1A2, CKS2, ZCCHC14, TARP, PARP6, RNF144A, PJA1, KPNA2, KLK5, VPS53, TESK2, BPY2, TLR8, URGCP, PKP1,
CTNS, NSDHL, CRK, SC5D, KCNB1, PPP1R17, PCP4, RENBP, ATP5PD, PELO, NOTCH4, MYLK, CROCCP3, AKAP1, GCNT2, MCM6, EBF2, NEU1, TTC21B, NEUROD1, CBX1, NQO2, LYZL6, KCNJ2, P2RX1,
TBXT, OLFM4, SLC12A7, TYR, KLF3-AS1, UBXN7, SOCS7, GSTCD, EDNRA, PRDM14, HS1BP3, DGCR5, GPD2, DLG1, TMEM53, IGLL1, DAAM2, GGCT, REG3A, CTNNBIP1, PHF20L1, LGALSL, IFI44, PDE1C, GSTK1,
MTTP, ZNF185, INPP4B, MECP2, ABCA5, LRRC37A3, WDR45B, CD38, EFNA1, DPM3, ADGRF5, ST6GALNAC5, SLC5A6, GARS1, ZPBP, ATRX, GSTM4, SLC30A4, PSMB7, TMLHE, ADARB1, RABEP1, CFAP69, NDUFA8, TNFSF15,
TEX2, RHOBTB1, PPFIA2, CLOCK, CUX2, EXD2, MMRN2, MINDY2, SPIN2A, CARS2, MROH7, JADE3, SAV1, DDAH1, TUBD1, PFKL, BARX2, IARS2, GRK4, PTRH2, GREB1, MERTK, GPR4, NALF2, OGDH,
RBM47, AFF4, CCT6B, GPHN, NUMB, CMKLR1, CCT5, PSMA2, MRPL34, RC3H2, KALRN, REPS1, AMOT, ENDOG, SLC25A40, AHCYL1, CYP4F2, UPF3A, PTTG1IP, FZD4, PKD2L1, MTHFD1, COL17A1, ASCL3, SLC10A2,
PPA1, EFNB2, PCDH7, ADGRE2, SLC25A36, INO80D, SCD, C3AR1, FPR2, CASP5, SKAP2, SUMO4, CNTLN, EDF1, BCAP31, C2CD5, NUTF2, ARHGEF15, CALCOCO2, MAF, CD93, FBXW2, TAS2R4, STARD13, GASK1B,
TRAPPC2L, ST8SIA4, LALBA, RPS5, ZSCAN31, KIAA0408, GTF2H2B, LAS1L, RNFT1, XPC, COBL, IL12RB1, ETFDH, DNAAF8, ACVR2B-AS1, ZNF135, AIFM1, TMSB15A, CDCA4, LGALS1, DPH5, PUM1, DDX42, ATP5MF, ZCWPW1,
CALCRL, ODAD2, FBXL5, ESM1, TNFRSF14, STEAP4, TLR5, GNAS, GRK3, AQP9, NKX2-1, SLC17A3, PCDHA9, ZNF84, TBC1D8B, CDK5RAP3, CDH5, SLC15A2, FAAH, RAB38, FSCN3, YWHAH-AS1, HSD17B3, KPNA5, CD99,
SDAD1, LMAN1L, PCYT2, CDR1, ANXA4, LSM14B, EEA1, PGD, CYSLTR2, REG1A, ANXA3, ZNF586, MRPL40, G3BP2, PLD1, SLC26A4, GRAMD4

Decreased expression (253):
E2F2, TXNDC9, P4HTM, TIAM1, CASP7, XIC, EIF5, MLH1, RPRM, WNT5A, ARL14, CRH, DENND2A, B9D2, NKAPD1, TLL2, NVL, UBXN1, MUC5AC, OAZ1, ITGB1BP2, HTATIP2, ANK1, DYNLT3, GRAP2,
PHLPP1, PPARG, FA2H, CKAP4, MASP1, MRC2, CCN2, OLIG2, BTG2, TMEM131, MYH4, ASF1A, KRR1, TNFAIP2, GORASP1, HOXB7, KCNH2, ZAP70, CACNA1D, UPK2, BIRC3, CEP57, PIGK, CREB3L1, QSOX1,
IKZF1, EFEMP1, HMBS, ZCCHC24, HBE1, ADGRL1, PIGT, TLE4, TPH1, RRP8, NTS, CARMIL1, MYNN, TNFSF14, UPK1B, GYPC, TCF7L2, DSE, MTUS2, DIPK1A, ALOX15, IL16, LRRC8D, SLC38A1, CCDC91,
PRELID3B, GOLGA4, GMEB2, FOXD2, PPP3CC, C1RL, TNFSF11, MOXD1, SYT5, TNNI2, NPAS1, SERGEF, AMPD1, FLNC, TBC1D8, CD247, ATP2A1, PCSK7, HOXB9, PPP1R13B, NAP1L4, GPAA1, KRT9, TCF21, IFT140,
FBLN5, CREBBP, LEF1, USP3, SRI, GYPE, FAM13B, FAM131B, TBP, LPO, EPS8L1, KIF2A, ERMP1, C1R, CBLC, LRRC49, UNC50, USP21, RBM22, KCNK7, PRRG2, NLGN3, UNC119B, RGS13, HMG20B,
CD2AP, IKBKE, ACTR3, FAS, MGAT1, SLC2A1, HIF1AN, ADH1C, LTBP1, CARS1, BMI1, LRRC19, ZNF408, TRPA1, ALDH1A2, CCDC88A, LBH, GALNT7, PTGER4, SP140L, PPP4R3B, NPAS2, TUBGCP2, TRIM62, ACAA1,
ATP10B, NRAP, HPGD, TRMT1L, ADRA1B, GALR2, YJU2B, LRRC31, MYBPC2, TMEM45A, ETAA1, HMGCS2, POLR3F, BRINP2, WEE1, TAF1B, DENND2B, CA3, MUSK, C10orf88, LRP1, QRICH1, UXS1, RBM42, CACNB3,
MYD88, TMEM9B, RRS1, SUSD4, SPAG16, CD27, BMAL1, HSPB3, GPR25, TRAFD1, ATP12A, PEX14, USP16, LRRN2, IGFLR1, ADAMTS20, TCL1A, NKX2-5, ROCK1, MYOM1, OGFOD2, DDX52, ITK, SATB2, METTL17,
ZCCHC10, BUB3, UBE2I, SNRNP27, MAP3K8, FGB, TRAF3IP2, HCLS1, POLR3K, PF4V1, PFKM, GYPA, ARAP2, CNGA3, PIGQ, FAIM2, KCNJ10, HNRNPUL1, RELA, C3orf52, SIGIRR, KIN, RNFT2, LTB, TJP3,
EIF3F, TNXB, EPHX3, PRPF40A, ZNF764, CRIM1, ATP2B1, DST, MYH7, KLC1, PTPN11, SORBS3, ROR2, NOTCH1, SLC4A1, IL9, RASGRP1, FGFR4, KLF1, PLEKHA4, MYH8, NPPC, TOE1, NSUN6, CA2,
HERC2, NME3, PPY2P
